# MYCN (DataSet_03_184)

Organism: Homo sapiens
Source: KnockTF
Method: differential expression after knockdown or knockout of a transcription factor or cofactor; direction is not given

Most changed genes, in the source's order (500):
GDF15, ACTA2, NECTIN4, TMT1A, CDKN1A, DRAM1, TAS2R7, BBC3, TREM2, INPP5D, MYBPHL, FLJ16779, SPATA18, PLK2, ZNF750, FDXR, SCN4B, PHLDA3, PROCR, EPHA2, LINC02875, ALDH1A3, TP53INP1, BTG2, ARC,
LGALS7, DDB2, DRAXIN, RNU6ATAC, PLK3, SESN1, NACC2, CFAP92, SHISA3, EDN2, TOB1, SSUH2, SACK1H, KITLG, BCL3, DUSP4, PIF1, FAT1, TIGAR, ARSF, SLC7A2, USH1G, ARID3A, PSRC1, TMEM132E,
PLD6, FRMD5, LOXL4, CFAP251, STEAP3, HSPA4L, SESN2, POLR1G, RPS27L, FAS, NUPR1, PLK1, AURKA, ANXA4, CDC20, INHBE, CCNB1, GAS2L3, SLCO4A1, FJX1, EFNB1, SAPCD2, GAL3ST4, KCTD12, LYAR,
RGL1, TNFRSF10B, PPM1D, LRRC4, DOC2A, GBP2, DNAAF5, CDH10, JPH1, NOP16, LAPTM5, RTP1, RUMY4, KIF20A, PIGW, POLH, TNNC2, RUMY1, APOBEC2, TNS3, BDKRB2, METTL1, PRMT2IP, RFXAP, SERPINB11,
FAM222A, LYSMD2, ZNF469, LOC644656, CENPA, SLC45A3, SLITRK4, PUS1, DCAF4, PROK2, SLC25A32, RELB, SLFN5, HPDL, PPRC1, TERT, NFE2L3, CENPE, RGS16, SNORD47, DTNBP1, RNF125, PNO1, SH2D5, ABHD4,
RGMA, CALD1, LHX6, RRS1, KCNK5, MDM2, B3GNT8, CRY1, DPH2, PRRT2, GBP7, CDR2, IFRD1, PTX3, DUSP6, MAT2A, RIN1, SLC29A1, EDA2R, TNFRSF10D, BUB1B, PNRC1, SERTAD1, CABLES1, HOXD13,
UTP18, NRG1, POLR3G, COLEC12, PUS7, TMPRSS7, ISG20, DHRS2, DDIT3, POLR3H, GNPNAT1, LMNA, PRKCSH, IKBIP, CYFIP2, ASCC3, FRMD6, TMEM80, KCTD15, SEMA3D, SFN, PPL, SNORD11, LTV1, HMMR,
IGFBP7, OTP, GLDC, CCDC86, PPAT, KCNK2, MAK16, CIART, SLC38A8, EBLN2, BUB1, CDCA3, TMEM138, EMX2, XPC, AIMP2, DEPDC1, SLC10A4, PER2, RRM2B, LOC730227, RUNDC3B, CUTC, AURKB, PDGFC,
LIF, MIDEAS, LOC388796, GSDMB, CYSRT1, DHX37, GAR1, HLF, LOC286094, SNHG12, URB2, RRP9, SLC16A1, CCNA2, SIRPA, SLC3A2, RLIG1, KNSTRN, SNORD1A, CHAC1, PPP1R3B, SKP2, UNG, PKNOX2, CCNB2,
NPTX2, WWC1, NXPH1, SNHG7, TRAF3IP2, SOCS2, PILRB, SMCO4, RIOX2, PHF21A, ANKRA2, DDX21, RCC1, GNB1L, FASTKD3, ASPM, DHX33, REEP4, ECT2, IGDCC3, ZMAT3, SACK1D, SACM1L, TNFAIP6, F2RL3,
NOP2, PLEKHG3, NUDT11, PCDH20, ENOPH1, WDR35, DDN, SLC7A1, CYP4F3, HTR7, DCP1B, TRMT61A, NXT1, CTSC, SRFBP1, PLPPR5, RIOK1, TMEM109, SNAPC1, RIPPLY2, PLSCR1, KLHL23, UTP15, PLIN4, PPAN,
PLCB2, ALKBH2, G0S2, IP6K3, ANLN, ZFPM2, MRM1, PRC1, SLC16A9, PWP2, ADCY3, SNHG15, ABLIM1, CITED1, TEAD4, PRRX1, TMEM130, RCOR2, GPSM2, LPL, THNSL1, E2F5, CHKA, EIF5, KIF14,
E2F4, PISD, PLXNB2, LMO1, TMEM74, PHF19, DCTPP1, CCN3, GEMIN5, AKAP1, QTRT2, CD163L1, NR2C2AP, CDKN3, LOC338799, CDK5R1, GPT2, BTBD17, WDR12, CDCA8, SLC7A5, GCC2, NIP7, PAK1IP1, SLC30A3,
ARMC6, CAMKK2, TRIT1, RPRM, UCK2, ZNF473, SLC7A11, MIR17HG, TNFRSF14, NXPH4, NT5DC3, PSEN2, KLHDC8A, NIFK, NDUFAF4, DLEU1, TPX2, USP46, QRFPR, AMD1, PNMA5, PNN, GNL3, LRP1B, EVPLL,
NBN, PDE3B, PNMA2, CD14, SCG2, SPATA31E1, NUFIP1, PCDH8, RRP1B, FZD4, KIF23, MICAL2, KCNN4, KIF15, RRP1, SRF, CHRNA9, GFOD1, ASIC4, KIF2C, WDR3, PALS2, TEF, NOC3L, CCDC51,
DKC1, LOC401588, HLTF, CFD, DLGAP5, TRMT11, SLC26A10P, SPANXA1, SNORA74A, ADGRG1, CCDC59, BATF3, METAP1, WDR75, RBM12, SLC35F2, ZFPM1, COLEC11, RAB29, MRPL36, PMM2, SNORA61, KANK4, ZNF84, YPEL3,
CYTIP, ZMYND8, HYAL2, RPIA, NUDCD1, TUB, MTERF3, JAKMIP1, PPP2R5A, GAS6, RPUSD4, BHLHE22, TAF1A, TTYH2, UBXN8, CHST8, NLN, ADRB2, CDCA7, HES2, RPP40, FAM216A, ACAD11, RRP12, ESPL1,
KLHL17, CCDC138, COPS7A, ST3GAL6, CHCHD4, CDC25B, DGAT2, PDSS1, CPEB1, GALNT16, SLC25A19, ZSWIM4, AP1AR, PDE2A, DCAF13, SNORA33, CEP152, ALDH1B1, NMRAL1, PDE5A, SIRAL1, XPOT, PNPT1, UGCG, NUF2,
GNB3, TRAF4, DNAJC2, ANK1, EIF5A2, RPF2, ARHGAP11B, BAG2, TNFRSF21, DUS3L, TTK, ZC3H7B, EPOP, JAZF1, PUM3, THY1, HOXD8, CAD, LMCD1, UTP6, MYBBP1A, SAP25, ACSL1, FAM124A, SMAD3,
DBF4, PTTG1, NAT10, PTCD1, POLG2, NARS2, LYN, LIN28B, THAP11, PCOLCE2, PRRX2, CYP27B1, NR2F2, C15orf61, TWNK, NALF2, KIF18A, PCID2, PRMT3, RCE1, AUNIP, VKORC1L1, SKA3, LRRC20, POLR3K
